Gene set: CPC014 A549 6H-BRD-K38615104-10.0
Species: Homo sapiens
Database: Enrichr library LINCS L1000 Chem Pert
Set type: genes differentially expressed after treatment with a drug or compound
Resource: https://clue.io/

Up-regulated or higher (64):
EID1, DICER1, GABRP, BTG1, ITGB5, ITGB4, ATXN2L, ZNF862, PHC1, ATXN2, ZNF91, LIMCH1, ZNF83, MSX1, HOMER3, NPY6RP, AOX1, IGF2R, CDK2AP1, ACOX1, CCND2, CBLB, ZNF821, CDC14B, IGFALS,
ZNF512B, FEN1, P2RY2, MICOS10P1, AQP4, ALG12, FKBP1A, COCH, CLTB, CD40, HNRNPA3, PRPSAP2, IER3IP1, KERA, PPIA, ATP5PF, NTRK2, GYG1, PSG3, NOP14-AS1, TCF12, CAMK2B, PRL, FBXO24, APMAP,
ADAP1, HSPB6, ARHGAP19, DNAJC6, APAF1, CHCHD7, ITCH, SNRPD3, CDC14A, C2CD2L, KCNA3, FAM13B, TGFB2, ANGEL2

Down-regulated or lower (158):
NNT, CD84, AQP8, COPZ2, C5, GNAS, KLHL21, HAMP, NPC1, BCR, ENOPH1, DPYSL3, H4C5, CCNF, KLF9, DKK3, APEH, PSME2, CLEC16A, ANO1, KIF14, CYP27B1, EPO, TIMP2, ADAM11,
WASHC5, FAM135A, ST3GAL6, CLDN11, ARHGAP32, DMAC2L, ANO2, BTG3, FAM153A, ARHGEF4, HROB, GNA12, PLSCR3, NOSIP, ZNF528, FKSG49, ADH5, ACTB, HADHA, DNAJA3, APOC2, ERAP1, CCND3, CLDN7, ATXN7L1,
HLTF, RHOV, LPGAT1, NR2F6, CHI3L1, ARID5B, ALX3, HIF1AN, KHDC4, NUSAP1, FKBP4, ANKRD55, APLP2, FOXA2, CARMIL1, ITGB3, STAT5B, ABCF1, SMNDC1, FGFR2, CELSR1, EED, RAB3GAP1, DPP6, ACO1,
CYP3A43, IGHM, OGFOD3, RPIA, SKIC2, DEPDC5, SH3BP5, CAMLG, EXOC3, EPS8, CAPRIN1, AADAC, COL10A1, RXYLT1, AURKA, PHGDH, BHLHE40, ASMT, STUB1, ZNF586, ANXA5, CTF1, AGRP, ALOX12, ARHGAP25,
AMACR, DHPS, DEGS1, FNBP1, FLT3LG, FAM149B1, GUCA1A, ATP6V1D, RAB4A, PSMD2, CCKBR, GALNT11, FOXC2, CSTF1, ANGPTL2, HSPH1, RAC2, ACADL, FDFT1, ACTN2, METRN, DPF2, AMPD1, JMJD6, ADCY10,
ACO2, CHTOP, AKAP13, FLNB, AMDHD2, C14ORF56, CDHR1, APOM, XBP1, MELK, AQP1, ASB1, IFNA2, DNALI1, GAS2L1, MNAT1, PTK2B, RPN1, AUH, OXA1L, NPBWR2, GTF2E2, FTCD, CPD, GPATCH2,
ABCA1, ARL1, DAG1, PMP22, TMCO1, CBR3, ABCA5, CASP3
